# AE-62-QI94_0.01uM

Organism: Homo sapiens
Source: Harmonizome dataset NIBR DRUG-seq U2OS MoA Box Gene Expression Profiles
Set type: drug perturbation
Association: gene-drug perturbation associations by differential expression of gene following drug perturbation
Measurement: gene expression by RNA-seq

Dose=0.01uM, Zankiren, Renin Inhibitors targeting REN (Novartis, 3086652)

Increased expression (3):
- RRM2 (ribonucleotide reductase regulatory subunit M2)
- PRSS58 (serine protease 58)
- NOL4 (nucleolar protein 4)

Link: https://pubchem.ncbi.nlm.nih.gov/compound/3086652
